Organism: Homo sapiens
Source: Harmonizome dataset NIBR DRUG-seq U2OS MoA Box Gene Expression Profiles
Set type: drug perturbation
Association: gene-drug perturbation associations by differential expression of gene following drug perturbation
Measurement: gene expression by RNA-seq

Increased expression (25):
RPL28, TIMM8B, MYL6, GNG5, COX4I1, DDTL, MYL12B, LGALS1, NDUFB9, TNNT1, IFITM3, NDUFB11, MYL2, POLR2L, FAU, URGCP-MRPS24, C12orf57, RPL23, RPS9, COX6A1, ANXA2, EIF1, RPS19, GSTP1, S100A6

Decreased expression (5):
NFYC, PTPRM, ARF1, SERPINH1, PDIA4

Gene set: AF-81-IV73_0.01uM
Dose=0.01uM, Acetazolamide, Carbonic Anhydrase Type XIII Inhibitors;Carbonic Anhydrase Type II Inhibitors;Carbonic Anhydrase Type VI Inhibitors;Carbonic Anhydrase Type XV Inhibitors;Carbonic Anhydrase Type XIV Inhibitors targeting AQP4, CA1, CA2, CA3, CA4, CA5A, CA6, CA8, CA11, CA12, CA5B, CA14, CA10, CA13 (Novartis, 1986)
Link: https://pubchem.ncbi.nlm.nih.gov/compound/1986
